Organism: Homo sapiens
Source: Enrichr library Sciplex Drug Perturbation Signatures 2025
Set type: genes differentially expressed after treatment with a drug or compound
Resource: https://jaspar.elixir.no/

Up-regulated or higher (500):
AATF, ABCA12, ABCC1, ABCC2, ABCG2, ABLIM1, ABTB2, ACOT9, ACTR2, ACYP2, ADAM17, ADAM23, ADAM32, ADAM9, ADAR, ADNP, AEBP2, AFF4, AGAP1, AK1, AKR1B1, AKR1B10, ALCAM, ALDH3A1, ALPK2,
ANKRD17, ANKRD33B, ANKRD44, ANKS1B, ANXA4, APLP2, AREG, ARHGAP26, ARHGAP32, ARHGAP5, ARHGEF12, ARIH1, ARL15, ARL4C, ARNT2, ASAP1, ASCC3, ASH1L, ASPH, ASTN2, ATP1B1, ATP2B1, ATP6V1A, ATP9A, ATRNL1,
ATRX, ATXN1, AUTS2, AXIN2, BAX, BAZ1A, BCAP31, BCAS3, BCL2L1, BDP1, BICC1, BICD1, BIRC3, BLVRB, BMP4, BMPR1B, C3, CA8, CALR, CAMSAP2, CANX, CASK, CD44, CDK12, CDR2,
CEACAM1, CEMIP2, CFLAR, CHKA, CLDN2, CLINT1, CLIP2, CLTA, CLTC, CMIP, CNOT6, CNTN1, COBLL1, COL4A5, COL5A2, COTL1, CPA6, CPEB2, CPLX2, CPNE4, CPNE8, CREB3L2, CRK, CRLS1, CSNK2A2,
CST1, CTNNB1, CTNND1, CTSC, CUEDC1, CXCL5, CXCL8, CXXC1, CYB5B, CYB5D2, CYP3A5, DCBLD2, DDB2, DDHD1, DENND4A, DENND4C, DENND5A, DIAPH2, DIP2B, DNM3, DOCK4, DPYD, DRAM1, DSCAM, DSCAML1,
DUSP16, DYNC1H1, EBF1, ECPAS, EEF1A1, EEF2, EGFR, EIF2S3, EIF3A, EIF3D, EIF3H, EIF4B, ELMO1, ELOF1, EMP3, ENAH, ENC1, EPB41, EPDR1, EPRS1, EPS8, EREG, ETV6, EVI5, EXOC6B,
EXT1, FAM171B, FAT1, FBXO22, FBXW10, FGD6, FGL1, FHIT, FKBP14, FMNL2, FMNL3, FN1, FNDC3B, FRMD5, FUT8, GALNT18, GANAB, GCC2, GDA, GNB1, GOLGA4, GOLPH3L, GOSR1, GPCPD1, GPHN,
GPR75-ASB3, GRAMD1A, GRB10, GRB14, GRIN2B, GSK3B, HECTD4, HEXA, HIP1, HIVEP2, HKDC1, HNRNPC, HPGD, HSD17B12, HSP90B1, HUWE1, IER3, IGF2R, IGFBP3, IGSF1, IPMK, IPO7, IRAK2, IREB2, IRF1,
ITGA2, ITGAV, ITGB8, ITSN2, JAG1, KCMF1, KCNJ14, KDELR1, KIAA1217, KIF21A, KITLG, KLHL5, KYNU, LAMB1, LAMB4, LAMC1, LAPTM4B, LGALS12, LGR6, LHFPL2, LIN28B, LITAF, LMBR1, LOC112694756, LRCH3,
LRMDA, LRPPRC, LRRC49, LSAMP, MACF1, MAML2, MAP1B, MAP3K1, MAP4K4, MARCHF3, MAST4, MAVS, MDM2, MED13, METTL8, MICAL3, MKLN1, MMP7, MPG, MTDH, MYCBP2, MYO1B, NAP1L1, NAV3, NCEH1,
NCKAP5, NCOA7, NDUFAF6, NEBL, NEDD4, NEO1, NF1, NFAT5, NFE2L2, NFKB1, NFKBIA, NFX1, NHS, NKD1, NOLC1, NOP53, NPHS1, NPM1, NR3C1, NRAS, NRCAM, NRG1, NRIP1, NTMT1, NTN4,
NTRK3, NUFIP2, OGA, OLA1, OPTN, OSBPL1A, OSMR, P4HA1, PABPC1, PCCA, PCSK6, PDGFD, PFKFB4, PHACTR2, PHF14, PIK3C2A, PILRA, PKM, PLA2G4A, PLCB1, PLCB4, PLD3, PLD5, PLEKHH2, PLOD2,
PLPP1, PLPP3, PLS3, PPFIBP1, PPIA, PPIB, PPM1H, PPP1R10, PPP1R9A, PPP4R2, PRAG1, PRICKLE2, PROCR, PRSS23, PSEN1, PSME4, PTBP3, PTEN, PTGS2, PTPN11, PTPN12, PTPRA, PTPRG, PTPRJ, PUS7,
QRICH1, RAB10, RACK1, RAPH1, RARS1, RASAL2, RASEF, RASSF3, RBM23, RBM41, RBM47, RBMS1, RCC1, RELB, RESF1, REV3L, RGS17, RHPN2, RIMKLB, RNF145, RNF24, RNF43, ROBO1, RORA, RPL11,
RPL12, RPL13A, RPL15, RPL18, RPL19, RPL23, RPL23A, RPL27A, RPL29, RPL3, RPL31, RPL34, RPL37, RPL37A, RPL4, RPL7, RPL7A, RPLP0, RPLP1, RPLP2, RPS11, RPS16, RPS17, RPS18, RPS19,
RPS2, RPS21, RPS23, RPS24, RPS27A, RPS27L, RPS3, RPS4X, RPS5, RPS6, RPS7, RPS8, RPS9, RSL1D1, RSL24D1, SAMD4A, SAMD5, SEC31A, SEMA3A, SEMA3C, SEPTIN11, SERINC5, SERPINA2, SERTAD2, SFTPA2,
SGCD, SIPA1L1, SLC12A2, SLC16A1, SLC20A2, SLC35E3, SLC35F5, SLC38A1, SLC41A2, SLC47A2, SLC4A7, SLC6A6, SLC9A2, SLFN5, SLMAP, SLTM, SMAD3, SMG7, SND1, SOD2, SOX4, SPAG9, SPECC1, SPPL2A, SQSTM1,
SRRM2, STAT3, STEAP2, STK39, STT3B, SUSD1, SYNE2, SYT1, TANC1, TANGO6, TANK, TASOR2, TBC1D8, TBX3, TESK2, TGFB2, THRAP3, THSD4, TJP1, TLE1, TLL1, TMEM131, TMEM97, TMOD3, TMTC2,
TNFAIP2, TNFAIP8, TNFRSF10B, TNFRSF10D, TNFRSF19, TNFSF15, TNS3, TOP1, TP53, TPD52L1, TRAF3, TRIM24, TRIML2, TRIO, TRPM7, TSC22D1, TSPAN14, TSPAN5, TTL, UBAP2, UBE2E1, UBE2E2, UPF3B, UQCRC2, USP24,
USP3, UST, VCAN, VEZT, VIM, VPS13C, WDR43, WWC1, WWP1, WWTR1, XPC, YAF2, YAP1, YWHAG, ZBTB38, ZC3H12C, ZDHHC5, ZFAND3, ZFP36L1, ZMAT3, ZMYND8, ZNF532, ZNF609, ZNRF3, ZSWIM6

Down-regulated or lower (498):
KIAA1958, LPGAT1, ABCC3, GOLM2, CENPF, MIS18BP1, DENND5B, ITGB4, GMDS, HERC4, RSPO3, CAPNS1, WNT7B, LBR, AKR1C1, TMSB10, PDLIM5, NFIA, EML4, THRB, KRT81, SERPINE1, TAGLN2, COBL, EXOC4,
ATAD2, NCOR2, ROCK2, CFH, BAIAP2L1, EFNA5, LANCL1, NHSL1, CCDC57, SANBR, FBXO17, UBA2, UBE2K, JUP, RNF149, PTPRF, SLC39A11, ARHGAP35, CD99L2, MRTFB, OSBPL9, RAP1GAP2, TMEM65, AHNAK2, HSD17B11,
KANK1, BNC2, ARRB1, NQO1, CEP112, GPRIN3, LRP10, BPTF, TPM4, UNC13A, TPM1, ECHDC2, ZFHX3, RAD51B, BSG, MISP, HACD2, CSTPP1, PER2, PLEKHA6, MBD5, ACTG1, FBXL20, CNKSR3, ATG7,
PROC, KIF14, ERC1, MAPKAP1, BIRC5, LIMCH1, FTO, SMIM44, CACNA2D1, TMEM135, AXL, LTBP1, MYO19, CLU, MCU, MPRIP, ATXN2, KSR1, CEP128, SPC25, IGFBP4, MPHOSPH9, ANAPC11, NPAS2, GRB2,
PLCE1, DCAF7, GRID1, SCD, LDHA, HDAC8, GFPT1, KPNB1, FAM168A, GPRC5A, ITGB5, UACA, TOP6BL, SMIM14, SMC4, FGA, CAMK2G, TTC7A, DEK, GTF2IRD1, SRC, MYO18A, POTEF, TTC28, KAT6A,
TM4SF1, S100A10, POLR2L, IQCJ-SCHIP1, POC1B, ALDH3A2, EHBP1, VPS72, ANKH, AKR1C3, FOXJ3, PIGU, TKT, ARHGDIA, SLC1A5, POLK, ATP2A2, TBCA, NRF1, LRP5, LPP, MGST3, BRD3, ACLY, MUC5AC,
SMYD3, KDM3B, TUBB, HIF1A, SNRPD2, MED13L, COX7A2, AP3B1, ITGB1, PSMB7, ASAP2, DENND1A, RUSC2, LPCAT3, TNRC6B, TRAPPC9, BRWD3, RHOF, ANKIB1, CKAP5, SMC1A, PDE3A, FOSL1, CARHSP1, NUCB1,
TPX2, EMP2, SYT17, WIPF1, ARHGAP11B, BCAS1, KMT2A, SLC7A11, STAT5B, PON2, FOXK1, GLIS3, MAP2K5, NSD3, TANC2, ACSL3, ACTN4, YWHAZ, CEACAM6, SCAI, PHGDH, PPP2R2C, CNNM2, BRI3BP, NR2F2,
SFXN5, XPO1, CP, GPC6, STK38, KIF18B, SEPTIN9, CDC27, IRS2, AVPI1, DNM1, KIFC3, PLEKHA7, VPS13D, MYL6, EGLN1, OSBPL10, ARID1A, MUC5B, SIPA1L3, CA12, SMOC1, PRKCA, BASP1, MYO1E,
EZR, EPB41L1, AFF1, PDSS2, ABCC4, SLPI, MICU1, GIGYF2, N4BP2L2, ENO1, NCOR1, FDPS, TNRC18, PFN1, CALM1, PTPRM, PPP5C, PBX1, LRP8, SLC7A5, KRT8, TMEM245, RANBP17, CNTNAP3B, DOCK5,
INSR, MKI67, DUSP5, SLC3A2, AKAP12, MELK, CUX1, NDRG3, CACNA1D, HACD3, B4GALT4, PPP6R3, UVRAG, NCOA3, MAP3K20, RNF19A, PDE8A, KPNA6, MMAB, GSE1, SETBP1, KRT7, HECW1, SREBF2, XPR1,
DIS3L, PDE10A, PACS1, XPO7, NOTCH3, GALM, TAF15, ZBTB20, DNM2, MLLT3, TIMP2, MYO5C, UNC93B1, LDLRAD4, LRP11, ANP32A, GOLM1, ARHGAP18, MLXIP, TM4SF20, RRBP1, CENPE, EDF1, SH3RF2, LTBP4,
SRRM1, KIF4A, TMCC1, ILRUN, FA2H, CAVIN1, BRIP1, MYOF, PCM1, CLASP1, IGF1R, DSTN, MYADM, CCND3, KIF11, ST6GAL2, KTN1, HP1BP3, DLG5, GALNT10, CASP8AP2, PRR11, TOP2A, KRT18, KIF13A,
DIAPH3, NR5A2, PRC1, SNRPB, EDN1, TAF3, MACROH2A1, TNRC6A, VGLL4, MAML3, VKORC1L1, FLNB, TUBB4B, ERGIC1, CYP24A1, FOXP1, ZCCHC7, FANCI, THSD7A, HJURP, BAZ1B, WDR62, ANP32B, IGF2BP3, MEGF9,
MLPH, MCM4, SLX4IP, AGFG1, FBXL17, PDE4B, SEC11A, SLC45A4, HNRNPUL1, FGB, LASP1, ASPM, OSGIN2, NPRL3, IGF2BP1, PDE7B, GNAQ, ATAD5, SUCLG2, CD151, BRCA1, HPCAL1, SBF2, ALDH1A1, JMJD1C,
CENPK, PIBF1, SETD5, MAP7, NLN, PPP2R5E, SNAP25, IGSF11, TFPI, PIK3C2B, PECR, FXYD5, FCGBP, PRDX1, PLCXD3, NVL, AGR2, KANSL1, CDC25C, INVS, TRIR, SRGAP1, RNASE3, TUBD1, NSD2,
CRTC3, UBE2H, RERE, FOXK2, PCSK5, UBASH3B, COX8A, SHANK2, PDE4D, NUCKS1, PRKCI, TALDO1, DAPK1, RAB11FIP3, S100A6, PTGR1, CEP192, LMNA, RPH3AL, ELF2, FGG, CPSF3, SOS2, GRAMD1B, RNASE12,
NCAPD2, FTL, EIF4G3, R3HDM2, PBX3, MRTFA, CDC42BPA, FADS2, LGR4, ATE1, AKR1C2, CDK5RAP2, ANXA2, TSPAN4, FGD4, ANAPC16, MYH10, PARD3, PPP1CA, NCOA2, GCLC, YWHAE, ANKRD11, CTSL, PIF1,
ITGA3, RDH10, CPT1A, PLEC, IFT88, SMC6, STX8, AOPEP, PRRC2B, SLC22A3, ACACA, TUBA1B, CSGALNACT1, NRP2, PDXK, ANXA1, TNFRSF1A, LSM14A, UBE2G1, TMPO, KNTC1, UGDH, WWOX, SIK3, ARHGEF28,
GAPDH, PDE1C, MYO10, OPHN1, PTK2, ADCY9, MYLK, FANCA, CD55, PRKCE, MTUS1, GABRB3, NCAPG2, PHACTR4, RBL1, LLGL2, UBL4A, ZNF638, DHDDS, PHLPP1, PCDH9, FILIP1, MUSK

Gene list: A549 AT9283 10UM 72H
